Organism: Homo sapiens
Source: Harmonizome dataset CMAP Signatures of Differentially Expressed Genes for Small Molecules
Set type: small molecule perturbation
Association: gene-small molecule associations by differential expression of gene following small molecule perturbation
Measurement: gene expression by microarray

Increased expression (99):
- ABHD2 (abhydrolase domain containing 2, acylglycerol lipase)
- ACADS (acyl-CoA dehydrogenase short chain)
- ADRB3 (adrenoceptor beta 3)
- AICDA (activation induced cytidine deaminase)
- APBB2 (amyloid beta precursor protein binding family B member 2)
- AREG (amphiregulin)
- ARMCX4 (armadillo repeat containing X-linked 4)
- ATP9B (ATPase phospholipid transporting 9B)
- AVIL (advillin)
- B3GNT4 (UDP-GlcNAc:betaGal beta-1,3-N-acetylglucosaminyltransferase 4)
- B9D1 (B9 domain containing 1)
- B9D2 (B9 domain containing 2)
- BCAR3 (BCAR3 adaptor protein, NSP family member)
- BMP3 (bone morphogenetic protein 3)
- CCNK (cyclin K)
- CDCP1 (CUB domain containing protein 1)
- CDH2 (cadherin 2)
- CDKL3 (cyclin dependent kinase like 3)
- CDS1 (CDP-diacylglycerol synthase 1)
- CEMIP2 (cell migration inducing hyaluronidase 2)
- CEP250 (centrosomal protein 250)
- CFAP410 (cilia and flagella associated protein 410)
- CHI3L1 (chitinase 3 like 1)
- CHRNB1 (cholinergic receptor nicotinic beta 1 subunit)
- CHST4 (carbohydrate sulfotransferase 4)
- CIITA (class II major histocompatibility complex transactivator)
- CXCL2 (C-X-C motif chemokine ligand 2)
- CXXC4 (CXXC finger protein 4)
- DMXL2 (Dmx like 2)
- DNAJB9 (DnaJ heat shock protein family (Hsp40) member B9)
- DNMT3A (DNA methyltransferase 3 alpha)
- DRC9 (dynein regulatory complex subunit 9)
- DUSP4 (dual specificity phosphatase 4)
- EFNA4 (ephrin A4)
- ELAVL3 (ELAV like RNA binding protein 3)
- ENTPD7 (ectonucleoside triphosphate diphosphohydrolase 7)
- EPHB2 (EPH receptor B2)
- EPS8L3 (EPS8 signaling adaptor L3)
- FGFR2 (fibroblast growth factor receptor 2)
- FOSB (FosB proto-oncogene, AP-1 transcription factor subunit)
- GAB1 (GRB2 associated binding protein 1)
- GAN (gigaxonin)
- GLRA1 (glycine receptor alpha 1)
- GPC1 (glypican 1)
- GPR137 (G protein-coupled receptor 137)
- GPR3 (G protein-coupled receptor 3)
- GRIN2B (glutamate ionotropic receptor NMDA type subunit 2B)
- GUK1 (guanylate kinase 1)
- HS6ST1 (heparan sulfate 6-O-sulfotransferase 1)
- HTR1F (5-hydroxytryptamine receptor 1F)
- IL11 (interleukin 11)
- IL16 (interleukin 16)
- ING4 (inhibitor of growth family member 4)
- IRF4 (interferon regulatory factor 4)
- KDR (kinase insert domain receptor)
- KLF4 (KLF transcription factor 4)
- KYNU (kynureninase)
- LAMB2 (laminin subunit beta 2)
- LFNG (LFNG O-fucosylpeptide 3-beta-N-acetylglucosaminyltransferase)
- LINC03124 (long independently transcribed non-coding RNA 3124)
- LMF1 (lipase maturation factor 1)
- LRP1 (LDL receptor related protein 1)
- LRP12 (LDL receptor related protein 12)
- MED25 (mediator complex subunit 25)
- MXD4 (MAX dimerization protein 4)
- MXRA8 (matrix remodeling associated 8)
- MYL10 (myosin light chain 10)
- NF2 (NF2, moesin-ezrin-radixin like (MERLIN) tumor suppressor)
- NMT2 (N-myristoyltransferase 2)
- NQO1 (NAD(P)H quinone dehydrogenase 1)
- NRCAM (neuronal cell adhesion molecule)
- NXPH4 (neurexophilin 4)
- PLPP3 (phospholipid phosphatase 3)
- PTPN22 (protein tyrosine phosphatase non-receptor type 22)
- RNF25 (ring finger protein 25)
- RUNX1T1 (RUNX1 partner transcriptional co-repressor 1)
- SAA4 (serum amyloid A4, constitutive)
- SCIN (scinderin)
- SEC24D (SEC24 homolog D, COPII component)
- SEMA4G (semaphorin 4G)
- SFTPB (surfactant protein B)
- SH3YL1 (SH3 and SYLF domain containing 1)
- SLC48A1 (solute carrier family 48 member 1)
- SLC7A11 (solute carrier family 7 member 11)
- SOX4 (SRY-box transcription factor 4)
- SPAM1 (sperm adhesion molecule 1)
- SPTAN1 (spectrin alpha, non-erythrocytic 1)
- SRR (serine racemase)
- ST20 (suppressor of tumorigenicity 20)
- ST7L (suppression of tumorigenicity 7 like)
- SULF1 (sulfatase 1)
- SWAP70 (switching B cell complex subunit SWAP70)
- TK2 (thymidine kinase 2)
- TLN2 (talin 2)
- TPST1 (tyrosylprotein sulfotransferase 1)
- TRPV1 (transient receptor potential cation channel subfamily V member 1)
- ZDHHC11 (zDHHC palmitoyltransferase 11)
- ZFP64 (ZFP64 zinc finger protein)
- ZNF235 (zinc finger protein 235)

Decreased expression (95):
- ACP3 (acid phosphatase 3)
- ADORA3 (adenosine A3 receptor)
- ALKBH4 (alkB homolog 4, lysine demethylase)
- ARHGEF3 (Rho guanine nucleotide exchange factor 3)
- ARRB1 (arrestin beta 1)
- BBC3 (BCL2 binding component 3)
- BGLAP (bone gamma-carboxyglutamate protein)
- BRAF (B-Raf proto-oncogene, serine/threonine kinase)
- BSPRY (B-box and SPRY domain containing)
- C14orf93 (chromosome 14 open reading frame 93)
- CAMKMT (calmodulin-lysine N-methyltransferase)
- CCDC106 (coiled-coil domain containing 106)
- CD101 (CD101 molecule)
- CD1C (CD1c molecule)
- CD244 (CD244 molecule)
- CDK6 (cyclin dependent kinase 6)
- CHML (CHM like Rab escort protein)
- CHMP6 (charged multivesicular body protein 6)
- CISH (cytokine inducible SH2 containing protein)
- CNR2 (cannabinoid receptor 2)
- CRABP2 (cellular retinoic acid binding protein 2)
- DDX31 (DEAD-box helicase 31)
- DDX6 (DEAD-box helicase 6)
- DHX57 (DExH-box helicase 57)
- DOK3 (docking protein 3)
- EEF2KMT (eukaryotic elongation factor 2 lysine methyltransferase)
- FAM86C1P (family with sequence similarity 86 member C1, pseudogene)
- FBXW4P1 (F-box and WD repeat domain containing 4 pseudogene 1)
- FLT3 (fms related receptor tyrosine kinase 3)
- FUCA1 (alpha-L-fucosidase 1)
- GABRA4 (gamma-aminobutyric acid type A receptor subunit alpha4)
- GEMIN8 (gem nuclear organelle associated protein 8)
- GLCE (glucuronic acid epimerase)
- GNL3LP1 (G protein nucleolar 3 like pseudogene 1)
- GPR183 (G protein-coupled receptor 183)
- GPX2 (glutathione peroxidase 2)
- GSPT2 (G1 to S phase transition 2)
- GTF2A1 (general transcription factor IIA subunit 1)
- GTF2F2 (general transcription factor IIF subunit 2)
- GTF2I (general transcription factor IIi)
- H1-6 (H1.6 linker histone, cluster member)
- HCAR3 (hydroxycarboxylic acid receptor 3)
- HSPA4L (heat shock protein family A (Hsp70) member 4 like)
- HTR1B (5-hydroxytryptamine receptor 1B)
- IDI2-AS1 (IDI2 antisense RNA 1)
- IL12RB1 (interleukin 12 receptor subunit beta 1)
- INO80D (INO80 complex subunit D)
- IRF8 (interferon regulatory factor 8)
- ITGAL (integrin subunit alpha L)
- JHY (junctional cadherin complex regulator)
- KCTD7 (potassium channel tetramerization domain containing 7)
- KIF17 (kinesin family member 17)
- KLF13 (KLF transcription factor 13)
- LRP3 (LDL receptor related protein 3)
- LRRK1 (leucine rich repeat kinase 1)
- MAP3K1 (mitogen-activated protein kinase kinase kinase 1)
- MBNL3 (muscleblind like splicing regulator 3)
- MTMR12 (myotubularin related protein 12)
- MVP (major vault protein)
- NACC2 (NACC family member 2)
- NBEAL2 (neurobeachin like 2)
- NCF1C (neutrophil cytosolic factor 1C (pseudogene))
- NEAT1 (nuclear paraspeckle assembly transcript 1)
- NFE2 (nuclear factor, erythroid 2)
- NLK (nemo like kinase)
- NPFFR1 (neuropeptide FF receptor 1)
- NT5DC3 (5'-nucleotidase domain containing 3)
- PCOLCE2 (procollagen C-endopeptidase enhancer 2)
- PDE12 (phosphodiesterase 12)
- PIAS3 (protein inhibitor of activated STAT 3)
- PID1 (phosphotyrosine interaction domain containing 1)
- PLA2G7 (phospholipase A2 group VII)
- PRKAB2 (protein kinase AMP-activated non-catalytic subunit beta 2)
- PYGB (glycogen phosphorylase B)
- QTRT1 (queuine tRNA-ribosyltransferase catalytic subunit 1)
- RASAL1 (RAS protein activator like 1)
- RIN2 (Ras and Rab interactor 2)
- SCUBE3 (signal peptide, CUB domain and EGF like domain containing 3)
- SERPINB2 (serpin family B member 2)
- SGCE (sarcoglycan epsilon)
- SKIC2 (SKI2 subunit of superkiller complex)
- SLC27A3 (solute carrier family 27 member 3)
- ST8SIA4 (ST8 alpha-N-acetyl-neuraminide alpha-2,8-sialyltransferase 4)
- SURF2 (surfeit 2)
- TAB1 (TGF-beta activated kinase 1 (MAP3K7) binding protein 1)
- TBX19 (T-box transcription factor 19)
- TCTN1 (tectonic family member 1)
- TFAP4 (transcription factor AP-4)
- THBS4 (thrombospondin 4)
- TRIM58 (tripartite motif containing 58)
- VILL (villin like)
- XYLT1 (xylosyltransferase 1)
- ZBTB38 (zinc finger and BTB domain containing 38)
- ZHX2 (zinc fingers and homeoboxes 2)
- ZNF428 (zinc finger protein 428)

Gene list: kaempferol-6157
